Organism: Homo sapiens
Source: Enrichr library Table Mining of CRISPR Studies
Set type: hits from tables of published CRISPR screens

Genes (19):
TRIM28, ZNF135, ZNF28, ZNF347, ZNF354C, ZNF486, ZNF528, ZNF578, ZNF610, ZNF611, ZNF626, ZNF677, ZNF681, ZNF737, ZNF763, ZNF808, ZNF83, ZNF850, ZNF883

Set: Trim clones significant crispr expressed, PMC6292605 (Table2)
Study: PMC6292605
